NR1D2 knockdown 96h A549
Homo sapiens, Enrichr library L1000 Kinase and GPCR Perturbations

Set type: genes differentially expressed after knockdown, knockout, mutation or overexpression of the named gene
Resource: https://clue.io/

Up-regulated or higher (300):
ACTL7B, ADAM18, ADAMTS8, ADCYAP1R1, ADRA1A, AFDN, AFF2, AGRP, AGTR2, AIRE, ALK, ALPG, ALX4, AMELY, ANKS1B, AOC2, AP5Z1, APC2, ARHGEF11, ARHGEF15, ASIC2, ASIC3, ASMT, AVP, AVPR2,
BCAN, BCL2, BICDL1, BMP3, BOK, BRF1, BRSK2, BTN2A2, BTNL2, BTRC, C22orf46P, C3orf36, C5AR2, CACNA1G, CADM3, CAPN10, CAPN11, CCDC57, CD101, CDH22, CDKL1, CDKL5, CHRNA10, CHRNE, CPLX2,
CROCCP3, CRX, CRYBB1, CRYGA, CTIF, DCLK2, DDR1-DT, DGCR6L, DHRS12, DMC1, DNAH2, DNAH9, DOC2A, DRD3, DTNB, DTX3, EEF1A1, ELAC1, ELP6, EVPL, EXTL1, FANCA, FCGR1A, FEZF2, FGF22,
FGF3, FLJ11292, FNDC8, FOXE3, FOXP3, FRMD4B, FSCN2, GABRB2, GABRQ, GAS8-AS1, GDAP2, GLI1, GNAT1, GNAT2, GOLGB1, GPR12, GPR50, GPR75, GRIA4, GRIK4, GRIN2B, GRIP1, GRK1, GRM7, GRM8,
GRTP1, GUCA1B, GUCY1A2, GUCY2F, H2AC4, H2AP, H2BC3, H3C1, H4C1, H4C13, HCN4, HCRT, HEYL, HLA-DOA, HNF1A, HNF4A, HOXD9, HYDIN, IFNA14, IFNA6, IGSF9B, IL36R, INSL6, INSRR, IQCK,
IRF2BP1, IRGQ, IRX4, JAK3, JPH3, KANSL3, KCNB2, KCNJ9, KCNV1, KIAA0408, KIF24, KLF15, KLHL35, KLK15, KMT2D, KRT19P2, L3MBTL1, LAMA1, LCAT, LINC00474, LOC100130331, LOC100130354, LOC284244, LOC400084, LOC440792,
LOC79999, LPAL2, LRRC3, LY6G6E, MAGEB3, MASP1, MC3R, MCM3AP, MED25, MIER2, MIF, MIR600HG, MKRN3, MKRN7P, MLL4, MMP17, MROH9, MSI1, MT4, MTMR8, MYH15, MYO9B, NEUROG2, NEUROG3, NGB,
NOP14-AS1, NOVA2, NPHP4, NPR2, NPVF, NR2E3, NR5A1, NRDE2, NRG1, NSUN7, NTSR2, NUDT18, NUDT7, NUP214, OMP, OPLAH, OPN1SW, OPRL1, OR10H1, OR2B6, OR2H2, OR7C1, OR7E156P, OSGIN2, PBOV1,
PCDHA5, PDCD1LG2, PDE12, PDE7B, PGK2, PHAF1, PIN1P1, PKD2L2, PLA2G2E, PLCB3, PMCHL1, PMFBP1, PMS2P4, POU6F2, PPIAL4A, PRAMEF10, PRDM9, PRKACG, PRO2964, PSG3, PSPN, PTCH2, PTGDR2, PVT1, RAB40A,
RAD21L1, RAI1, RASAL2, RASL10A, RDH8, RERGL, RGS12, RGS6, RND2, RPL37, RPS15, RPS6, RREB1, RRH, RTEL1, RXFP3, S100A5, SARDH, SCIN, SCRT1, SEC14L3, SEMA3D, SETDB1, SH2B1, SIGLEC8,
SLC16A8, SLC2A11, SLC2A4, SLC68A1, SLCO1A2, SMAD9, SMG6, SOCS1, SP3P, SPAG11A, SPTBN5, SPTLC3, STMN3, SYN3, SYT12, TACR1, TAF6L, TAS2R3, TAS2R7, TBCD, TBX1, THRA, TLX2, TNFRSF8, TNP2,
TNR, TP63, TRAV8-3, TULP2, USP22, VPS9D1, WAS, WDR48, WNT1, WNT6, WRNIP1, WSCD2, XRCC3, ZBTB5, ZC3H7B, ZC4H2, ZFR2, ZIC4, ZNF16, ZNF215, ZNF358, ZNF41, ZNF473, ZNF484, ZSCAN2

Down-regulated or lower (300):
SEC22A RAB3IL1 AMBP FBXO9 HTR1D GLE1 SCRN3 TEX13A PDCD1 ATF7 AGPAT3 MED31 CRYBA2 SLC13A2 LILRA6 HSDL2 CCDC15 CIAO1 SUZ12 TNRC6B SLF2 NEUROD6 RPS28 SMAD5 NUSAP1
SNUPN PRKAA1 PHF8 ADGRB2 PLA2G6 RALGAPA1 ADAM20 RPE COA7 CRTAP AUNIP LGALS13 APAF1 PPFIA2 PRKAA2 NRP1 POLDIP3 NABP2 ZNF236 IL17RC RNF122 COL4A4 ARAP2 FBXO4 LFNG
MUC8 IDH3G CUL3 PCBD1 CCNT2 TM2D1 MAN1A2 EFNA3 RUNX2 SNX29P2 CDKL3 INTS7 ZCCHC4 SIKE1 DIO3 PCDH1 KCNQ3 RHOBTB3 PHF2 LILRA1 C5orf15 ARHGAP1 SLC41A3 B4GALT3 SLC10A3
DCLRE1B TRMU USP33 GMEB2 COQ7 FOXA1 HIVEP3 SLC25A24 FCN2 SIRT6 PREX2 MAGEC2 ADM2 CARD14 PIK3R2 UBE3B TFEB CDKN2A ASB13 PDZD7 CENPM DAZAP2 PPEF1 LGI2 GPR32
SNTB2 IVD ZNF467 ARSB PPIA OSGEPL1 GRIP2 EXOG SEMA7A PKDREJ SIDT2 CCDC85B ZSCAN12 CYP2A13 LTB4R2 MPC2 ATXN3 BTNL3 PCSK7 SACK1E SPEN SLC6A5 TMCO1 WDR44 ZNHIT2
TAC3 KCNK10 CAPZB SEMA6C ACSM1 BCO1 CUL2 TTC38 DSTYK DARS2 NKAIN1 GMEB1 ZBTB7A TPSG1 LY6G5C MARK2 E4F1 MYOD1 GART TFAP4 ESF1 ZFX LMX1B PCDHGC3 PCDHGA9
CUZD1 SLC25A17 HUS1 KIR2DL1 ABITRAM SFSWAP PREP HDAC6 CCR1 LILRA3 TMEM121 PCF11 MTERF1 DDX28 UBA52 B3GNT4 RAB40C PCNA EDRF1 BEGAIN LINC01565 LHX1 SCAND2P HS3ST3B1 GET3
MAPK8IP1 EPB41L5 GPATCH3 PPCS CAB39L PKNOX1 ANKZF1 AKIP1 PPIG HLCS TSLIG2 GLMN PTCD2 ST3GAL4 CLCN1 OR5I1 FEN1 ABCD1 GBX1 NUP50 GID8 ELF2 DPY19L1P1 ZFP37 TOE1
TADA2A LIMK1 KAT6B EIF4ENIF1 ZNF764 TYRO3 KRR1 DCUN1D4 FMNL1 KRT83 DYRK1A XPO4 DIS3 CYP3A4 PRKD1 TTC21B ZBTB14 POM121L2 ARMCX4 OR7E24 ABCC9 KLF12 PLEKHH3 SOCS3 DRD5
PPP5C ZDHHC17 PPP2R1B RPS6KA4 CCDC93 ARFRP1 POLR2D IGHG1 ADAP2 NR2F6 ASTE1 PFN1 NAGA MAPRE3 ALG13 ACVR1B ITGAL HOXC11 SLC6A7 PCLAF SOX2 PROS1 CELA2A TMA7 CAMKK2
ABRAXAS2 PRRG2 UFSP2 RPS27 SH3BP2 SCAF11 TBC1D1 PDE1B RAX SLC25A11 SLC66A3 ARAF SSR2 CEP85 VIPR2 RUFY3 SZRD1 BMAL1 CRAT ALKBH4 SLC66A1 OAZ3 SPTBN4 PCDHA2 PCDHB12
STEEP1 ATF6B TMC7 FEM1B CAPN1 CHM ZFPL1 LLGL1 SLC30A5 RER1 MOGAT2 UGGT1 UBE3C CNNM3 FBXO42 SOS2 ACTB MAST2 DOLPP1 ABI2 TRMO GPR135 UBE2I ADAM15 ZNF174
